praziquantel-1572
Homo sapiens, Harmonizome dataset CMAP Signatures of Differentially Expressed Genes for Small Molecules

Set type: small molecule perturbation
Association: gene-small molecule associations by differential expression of gene following small molecule perturbation
Measurement: gene expression by microarray

Increased expression (99):
- MACIR (macrophage immunometabolism regulator)
- MGRN1 (mahogunin ring finger 1)
- GPSM3 (G protein signaling modulator 3)
- CANT1 (calcium activated nucleotidase 1)
- INPP4A (inositol polyphosphate-4-phosphatase type I A)
- CCL20 (C-C motif chemokine ligand 20)
- KCTD12 (potassium channel tetramerization domain containing 12)
- ITFG2 (integrin alpha FG-GAP repeat containing 2)
- TRMT2A (tRNA methyltransferase 2A)
- BCL6 (BCL6 transcription repressor)
- SLC2A3 (solute carrier family 2 member 3)
- GALR3 (galanin receptor 3)
- NADK (NAD kinase)
- GORASP2 (golgi reassembly stacking protein 2)
- ATXN7L3B (ataxin 7 like 3B)
- MBTD1 (mbt domain containing 1)
- PDLIM7 (PDZ and LIM domain 7)
- USF2 (upstream transcription factor 2, c-fos interacting)
- NRP1 (neuropilin 1)
- LIAS (lipoic acid synthetase)
- U2AF2 (U2 small nuclear RNA auxiliary factor 2)
- NTF3 (neurotrophin 3)
- HOOK2 (hook microtubule tethering protein 2)
- HAUS5 (HAUS augmin like complex subunit 5)
- ARHGAP11A (Rho GTPase activating protein 11A)
- RHOT2 (ras homolog family member T2)
- MED12 (mediator complex subunit 12)
- KRI1 (KRI1 homolog)
- SCAPER (S-phase cyclin A associated protein in the ER)
- PRCC (proline rich mitotic checkpoint control factor)
- E2F4 (E2F transcription factor 4)
- VPS26C (VPS26 endosomal protein sorting factor C)
- ARRB2 (arrestin beta 2)
- N4BP2L2 (NEDD4 binding protein 2 like 2)
- MPZL1 (myelin protein zero like 1)
- PRRC2B (proline rich coiled-coil 2B)
- PPRC1 (PPARG related coactivator 1)
- ITGAX (integrin subunit alpha X)
- CLASRP (CLK4 associating serine/arginine rich protein)
- WASF2 (WASP family member 2)
- PPP1R3D (protein phosphatase 1 regulatory subunit 3D)
- PDS5B (PDS5 cohesin associated factor B)
- RASAL1 (RAS protein activator like 1)
- C2orf68 (chromosome 2 open reading frame 68)
- GMEB1 (glucocorticoid modulatory element binding protein 1)
- ANKRD46 (ankyrin repeat domain 46)
- EZR (ezrin)
- FH (fumarate hydratase)
- GSAP (gamma-secretase activating protein)
- YWHAH-AS1 (YWHAH antisense RNA 1)
- METTL13 (methyltransferase 13, eEF1A N-terminus and K55)
- ELK1 (ETS transcription factor ELK1)
- TAPBP (TAP binding protein)
- WDR48 (WD repeat domain 48)
- TMEM267 (transmembrane protein 267)
- PAK1IP1 (PAK1 interacting protein 1)
- APPBP2 (amyloid beta precursor protein binding protein 2)
- SLC25A37 (solute carrier family 25 member 37)
- KPNB1 (karyopherin subunit beta 1)
- TAF1A (TATA-box binding protein associated factor, RNA polymerase I subunit A)
- SAT1 (spermidine/spermine N1-acetyltransferase 1)
- LDLR (low density lipoprotein receptor)
- CYP27A1 (cytochrome P450 family 27 subfamily A member 1)
- GOLM1 (golgi membrane protein 1)
- KIFC1 (kinesin family member C1)
- CRIM1 (cysteine rich transmembrane BMP regulator 1)
- USP20 (ubiquitin specific peptidase 20)
- SIRT6 (sirtuin 6)
- TULP3 (TUB like protein 3)
- DPY19L4 (dpy-19 like 4)
- CHAF1A (chromatin assembly factor 1 subunit A)
- EIF2S1 (eukaryotic translation initiation factor 2 subunit alpha)
- KIAA0232 (KIAA0232)
- RFK (riboflavin kinase)
- RAB11FIP1 (RAB11 family interacting protein 1)
- ASXL1 (ASXL transcriptional regulator 1)
- USB1 (U6 snRNA biogenesis phosphodiesterase 1)
- PGP (phosphoglycolate phosphatase)
- AMBRA1 (autophagy and beclin 1 regulator 1)
- ENTREP3 (endosomal transmembrane epsin interactor 3)
- DIDO1 (death inducer-obliterator 1)
- SNX27 (sorting nexin 27)
- APH1A (aph-1A gamma-secretase subunit)
- SLC7A8 (solute carrier family 7 member 8)
- NDRG2 (NDRG family member 2)
- ACAA2 (acetyl-CoA acyltransferase 2)
- AHR (aryl hydrocarbon receptor)
- F3 (coagulation factor III, tissue factor)
- PKD1 (polycystin 1, transient receptor potential channel interacting)
- NSD3 (nuclear receptor binding SET domain protein 3)
- TRIB2 (tribbles pseudokinase 2)
- CDC42 (cell division cycle 42)
- REX1BD (required for excision 1-B domain containing)
- TMEM127 (transmembrane protein 127)
- AGRP (agouti related neuropeptide)
- CCS (copper chaperone for superoxide dismutase)
- CDK19 (cyclin dependent kinase 19)
- MCM3AP (minichromosome maintenance complex component 3 associated protein)
- ATP2A3 (ATPase sarcoplasmic/endoplasmic reticulum Ca2+ transporting 3)

Decreased expression (98):
- URM1 (ubiquitin related modifier 1)
- KDM5C (lysine demethylase 5C)
- PCNA (proliferating cell nuclear antigen)
- SPA17 (sperm autoantigenic protein 17)
- RBM41 (RNA binding motif protein 41)
- CNPY3 (canopy FGF signaling regulator 3)
- GTPBP3 (GTP binding protein 3, mitochondrial)
- MYO19 (myosin XIX)
- EGLN2 (egl-9 family hypoxia inducible factor 2)
- ZNF91 (zinc finger protein 91)
- SLC50A1 (solute carrier family 50 member 1)
- DPF2 (double PHD fingers 2)
- CRADD (CARD and death domain containing adaptor protein)
- STRN4 (striatin 4)
- RSAD1 (radical S-adenosyl methionine domain containing 1)
- ANKHD1 (ankyrin repeat and KH domain containing 1)
- DCLRE1A (DNA cross-link repair 1A)
- IKZF5 (IKAROS family zinc finger 5)
- SDHAF3 (succinate dehydrogenase complex assembly factor 3)
- C6orf47 (chromosome 6 open reading frame 47)
- ACOT9 (acyl-CoA thioesterase 9)
- ACTR8 (actin related protein 8)
- TAC3 (tachykinin precursor 3)
- SETD1B (SET domain containing 1B, histone lysine methyltransferase)
- RPP38 (ribonuclease P/MRP subunit p38)
- DEXI (Dexi homolog)
- CDC37 (cell division cycle 37, HSP90 cochaperone)
- CHST4 (carbohydrate sulfotransferase 4)
- PHLDA3 (pleckstrin homology like domain family A member 3)
- LTBR (lymphotoxin beta receptor)
- TRAPPC11 (trafficking protein particle complex subunit 11)
- PNRC1 (proline rich nuclear receptor coactivator 1)
- DPH2 (diphthamide biosynthesis 2)
- INO80D (INO80 complex subunit D)
- IFIT3 (interferon induced protein with tetratricopeptide repeats 3)
- CER1 (cerberus 1, DAN family BMP antagonist)
- IL2RG (interleukin 2 receptor subunit gamma)
- MRPL28 (mitochondrial ribosomal protein L28)
- TRIM45 (tripartite motif containing 45)
- MLLT11 (MLLT11 transcription factor 7 cofactor)
- CCDC47 (coiled-coil domain containing 47)
- NOL6 (nucleolar protein 6)
- FADD (Fas associated via death domain)
- ZNF665 (zinc finger protein 665)
- GRPR (gastrin releasing peptide receptor)
- SYT13 (synaptotagmin 13)
- MGMT (O-6-methylguanine-DNA methyltransferase)
- CIC (capicua transcriptional repressor)
- AP1G2 (adaptor related protein complex 1 subunit gamma 2)
- TIPARP (TCDD inducible poly(ADP-ribose) polymerase)
- ABHD18 (abhydrolase domain containing 18)
- FANCC (FA complementation group C)
- APH1B (aph-1B gamma-secretase subunit)
- CEND1 (cell cycle exit and neuronal differentiation 1)
- CGGBP1 (CGG triplet repeat binding protein 1)
- S1PR4 (sphingosine-1-phosphate receptor 4)
- OR1D2 (olfactory receptor family 1 subfamily D member 2)
- ZNF211 (zinc finger protein 211)
- SALL2 (spalt like transcription factor 2)
- DCUN1D2 (defective in cullin neddylation 1 domain containing 2)
- CHRNA2 (cholinergic receptor nicotinic alpha 2 subunit)
- ADGRE5 (adhesion G protein-coupled receptor E5)
- SELP (selectin P)
- DRD5 (dopamine receptor D5)
- BCOR (BCL6 corepressor)
- MTERF1 (mitochondrial transcription termination factor 1)
- ERCC6 (ERCC excision repair 6, chromatin remodeling factor)
- TMA16 (translation machinery associated 16 homolog)
- MCM10 (minichromosome maintenance 10 replication initiation factor)
- XDH (xanthine dehydrogenase)
- CD82 (CD82 molecule)
- TNFRSF12A (TNF receptor superfamily member 12A)
- GSTM2 (glutathione S-transferase mu 2)
- POTEKP (POTE ankyrin domain family member K, pseudogene)
- RFPL3 (ret finger protein like 3)
- CIRSR (corepressor of RBPJ and splicing regulator)
- ZNF302 (zinc finger protein 302)
- BST2 (bone marrow stromal cell antigen 2)
- B3GNT1
- WDR82 (WD repeat domain 82)
- ABHD11 (abhydrolase domain containing 11)
- RGL1 (ral guanine nucleotide dissociation stimulator like 1)
- MRM3 (mitochondrial rRNA methyltransferase 3)
- OR7E37P (olfactory receptor family 7 subfamily E member 37 pseudogene)
- CD248 (CD248 molecule)
- MAPK10 (mitogen-activated protein kinase 10)
- MUL1 (mitochondrial E3 ubiquitin protein ligase 1)
- MUC3A (mucin 3A, cell surface associated)
- RBMS3 (RNA binding motif single stranded interacting protein 3)
- PRKCD (protein kinase C delta)
- SLC6A13 (solute carrier family 6 member 13)
- PODNL1 (podocan like 1)
- POU2F1 (POU class 2 homeobox 1)
- SLC61A1 (solute carrier family 61 member 1)
- TJP2 (tight junction protein 2)
- HK1 (hexokinase 1)
- IFIT1 (interferon induced protein with tetratricopeptide repeats 1)
- MRM1 (mitochondrial rRNA methyltransferase 1)
